Gene set: Fluocinolone Acetonide-2.5 mg/kg in Corn Oil-Rat-Liver-1d
Species: Rattus norvegicus
Database: Enrichr library DrugMatrix
Set type: genes differentially expressed in rat or human cells and tissues after a compound
Resource: https://ntp.niehs.nih.gov/drugmatrix/

Up-regulated or higher (301):
A2m, Aadat, Abat, Acaca, Acly, Acox2, Acp2, Acsl4, Acss2, Acta2, Adi1, Adipor2, Adora3, Agt, Ahcy, Aifm1, Ak2, Alb, Aldh3a2, Apcs, Apoa1, Apol9a, Arf4, Arg1, Ascc3,
Atp1b1, Atp5f1a, Atp5f1c, Atp5f1d, Atp5mc1, Atp5mc3, Atp5pb, Atp5po, Atp6v1a, Banf1, Bckdhb, Bckdk, Bkgd, C13h1orf115, C1h19orf12, C1qbp, C3, C4bpa, C5l1, Calm3, Canx, Capn15, Ccdc47, Cd302, Cdc50a,
Cdo1, Cert1, Cfi, Chpt1, Cidea, Cideb, Cisd1, Clp1, Cltc, Cmbl, Cmpk1, Cmtr1, Coa5, Col4a1, Copa, Copg1, Cops9, Cox5a, Cp, Cpd, Cth, Cxxc5, Cycs, Cyp2c11, Dapk1,
Ddx6, Degs1, Dgat2, Dhdds, Dlat, Dmgdh, Uox, Dpp4, Dpyd, Dstn, Ece1, Echs1, Eci3, Enpp3, Esd, Etf1, Ethe1, Fah, Fasn, Fbp1, Fetub, Fgb, Fh, Fkbp5, Fmo1,
Fmo3, Fndc3b, Ftcd, Fth1, G6pc1, Gc, Gck, Gckr, Gda, Gdi2, Gfm1, Glod5, Gnmt, Gys2, Hacl1, Hbs1l, Helz2, Hmga2, Hmgn1, Hp, Hsd17b12, Hsd17b6, HSD3B, Hspa13, Hspa5,
Hspa8, Hspe1, Icam1, Ifit3, Il6r, Immt, Inhbe, Irf7, Irf9, Itih3, Ivd, Kdelr2, Kynu, Lcat, Ldha, Ldhal1, Lgals3bp, Lman1, LOC120101643, LOC120102456, LOC679725, Lrp6, Mal2, Manf, Mat1a,
Mcee, Mdh1, Mdh2, Me1, Mgat2, Mgat3, Mrfap1, Mtch2, Mtmr7, Mxd4, Myo1b, Ndufa10l1, Ndufa3, Ndufa5, Ndufb11, Ndufb5, Ndufs2, Ndufs7, Ndufv2, Nipsnap1, Nlgn2, Nme2, Nptxr, Nr1h4, Nr1i2,
Nrbp2, Nupr1, Oas1k, Oasl, Omd, Orm1, P4hb, Pah, Park7, Pcbp1, Pcca, Pdia4, Pdk1, Pecr, Perp, Pfkfb1, Pgam1, Pgk1, Phb2, Pigr, Pklr, Plpp3, Pnpla2, Popdc2, Ppa1, Ppcs,
Ppp1r3c, Prkar2a, Proc, Prodh1, Prxl2b, Psma1, Psma6, Psmd11, Psmd2, Psmd4, Ptpn11, Pts, Pttg1ip, Pxmp2, Rab5if, Rdh16, Reep6, Retreg1, RGD1309362, RGD1561181, Rnasek, Rnf10, Rpl10, Rpl6, Rps20,
Rps8, Rraga, Rsad2, Samd9, Sar1b, Scp2, Sdhb, Sdhd, Sds, Sec22b, Sec23a, Sec23b, Sephs2, Serp1, Serpina3m, Serpina3n, Serpind1, Sert1, Shfl, Slc25a3, Slc2a5, Slc37a4, Slc38a2, Slc38a4, Slc6a12,
Smim14, Snw1, Spcs3, Ssr2, Ssr3, Stap2, Stard7, Stat1, Stat2, Stat3, Stt3b, Suclg1, Sult1a1, Sumo3, Syvn1, Tacr1, Taldo1, Tfrc, Tgoln2, Timm23, Tm4sf4, Tmbim6, Tmed2, Tmed7, Tmed9,
Tmem176a, Tmem248, Tmem38b, Tmem97, Tnfrsf9, Tpt1, Trappc1, Tspan31, Tuba1b, Tubb4b, Ube2b, Ube2g2, Ube2l6, Ubqln1, Uqcrc2, Uqcrh, Uso1, Usp18, Vdac3, Vkorc1, Vmp1, Vtn, Ybx1, Zfhx4, Zfp354a

Down-regulated or lower (299):
Aadac, Abca8a, Abcb11, Abcc2, Abcc6, Abhd2, Abi1, Acaa1b, Acaa2, Acadl, Acadm, Acads, Acox1, Actl6a, Adh1c, Adtrp, Aif1, Akr1a1, Akr1c14, Akr1d1, Akr7a3, Alad, Amacr, Anapc11, Ang,
Anpep, Aox1, Apoa2, Apoc1, Apoe, As3mt, Asgr1, Asgr2, Aspg, Atp5mc2, Avpr1a, Azgp1, Babam2, Bola1, Bsg, C1qa, C1qc, C9, Ca3, Carhsp1, Cavin3, Ccl6, Cd14, Cd74, Cd8b,
Cept1, Ces1c, Ces1e, CES5, Churc1, Cib1, Cldn3, Clk4, Comt, Cops4, Cox7b, Cpb2, Cpn1, Cpq, Crym, Csad, Cstb, Ctsc, Ctsf, Cxcl12, Cyb5a, Cyp1a2, Cyp2a2, Cyp2c22, Cyp2c6,
Cyp2e1, Cyp3a18, Cyp3a23-3a1, Cyp4f6, Cyp51, Cyp7a1, Dcxr, Ddc, Decr1, Dhrs3, Dhtkd1, Dio1, Dnajc15, Dnase1l3, Dohh, Dram2, Echdc2, Egfr, Ehhadh, Ei24, Enpep, Enpp2, Ephx1, Erlin1, Fabp1,
Fabp7, Fads1, Fads2, Fahd2a, Fcgrt, Fcna, Gamt, Gbe1, Gclc, Gclm, Gjb1, Gjd2, Gne, Gpha2, Grhpr, Gsta2, Gstm1, Gsta3, Gstp1, Gstt3, Gucy1b2, H1f0, Hacd2, Hadh, Hao2, Hmgcs1,
Hrg, Hsd17b10, Hsd17b2, Hsd3b7, Ibsp, Id3, Il1rap, Inpp5b, Insyn1, Itih4, Itm2c, Jtb, Kcna2, Pnp, Klkb1, Kmo, Lage3, Lamtor1, Lamtor2, Lipc, LOC302085, LOC685548, Lsr, Macrod1, Macroh2a1,
Map2k5, Mapk6, Mgat4b, Mgst1, Mif, Mkln1, Mogs, Mrpl16, Mrpl9, Mrps33, Mrps5, Mrps7, Msmo1, Mtarc1, Mtarc2, Mvd, Myh9, Naxd, Naxe, Ndufb8, Nedd8, Nfe2l2, Nherf1, Nit2, Nme3,
Npc2, Nrep, Nsdhl, Osgin1, Otc, Papss2, Pck1, Pdcd6ip, Pdia5, Pemt, Pex5, Pfdn5, Pgap6, Pgrmc1, Pkdcc, Plaat3, Plg, Pmvk, Pon1, Pon2, Prdx1, Prdx4, Prodh2, Prph, Psma5,
Psmb10, Psmb3, Psmb7, Psmc2, Psme1, Pxmp4, Rab11a, Rack1, Rarres2, Rbbp7, Rbis, Rbp1, Reln, Retsat, Rexo2, RGD1564906, RGD1565157, Rida, Rita1, Rnase4, Rnaset2, Rnf128, Rnh1, Rnls, Rpl10a,
Rpl12, Rpl23, Rpl29, Rpl32, Rpl39, Rps15, Rps17, Rps19, Rps3a, Rps6, Rpsa, Rrp7a, RT1-Da, S100a16, Sc5d, Sccpdh, Sdf2l1, Selenbp1, Selenof, Selenop, Serf2, Serpina10, Serpina3c, Shmt2, Slc10a1,
Slc19a2, Slc22a1, Slc22a7, Slc25a30, Slc27a2, Slc38a3, Slc39a8, Slco1a1, Slco2b1, Smad5, Snrnp25, Sod1, Sparc, Spp2, Srd5a1, St3gal6, Stac3, Stmp1, SULT1C1, Sult1e1, Sult2a1, Tbce, Tcp1, Tfam, Timm10,
Timm13, Tln2, Tmem205, Tmem223, Tmem256, Tram1, Tsku, Tst, Txn1, Txndc15, Tyrobp, Ugp2, UGT1A6, Ugt2b15, Urod, Use1, Vps51, Wfdc2, Yipf1, Zeb1, Zfand6, Zfp36l1, Znrf1
